# FMO5

Organism: Homo sapiens
Source: CM4AI KOLF21J CRISPRi Gene Perturbation Atlas, Harmonizome

Up-regulated genes (253):
DLST, OR2AJ1, OXER1, NOS1, ANKS4B, TP53INP2, ZNF835, MYL5, SH3TC2, ANKK1, HMGCS2, TMIGD3, GMCL2, ZNF521, TOR2A, TAS2R10, GPR35, PBOV1, PCBP1, C1QTNF2, HTR3C, MAFB, ADAMTS8, ZNF705G, P2RX1,
TEX55, CXCL12, SVIP, TAS2R41, REM2, FAM187B, FAM90A26, GABRR1, GFY, ABI3, CIST1, SDR9C7, ENTPD5, KCNA2, MIA2, ARR3, PCDHGB1, ANKRD33, CISH, C1orf53, NPIPB15, C4orf50, MYCBPAP, KIF26B, SPMAP2L,
SERPINB3, ADRB2, UTS2R, SUSD2, SHC4, OR52A5, FAM168A, GPR75, GAB4, RMND1, GALNT5, TDRD1, CCL19, BCL11B, ST3GAL2, IL1A, SLC46A3, CYP27B1, ZAR1, TNR, ABCC8, ADTRP, CD22, SRCAP, C16orf46,
NLRP12, SLC2A2, GLYAT, UQCC6, LHX5, DNAJC5G, GUCY2F, TUBA3D, ZNF382, BHLHA9, COL9A2, PCDHA2, ITGAL, TBATA, ALPK2, CCDC27, TBC1D10C, MAMLD1, ACTN2, MUC20, ACOT12, CCDC196, DMRTC1, RNF168, KIZ,
BACH2, AKR1B10, ASCL3, SPRED2, RNASE11, NOP53, GABRA4, SOX18, BBLN, MTMR12, SETD7, PREX2, CHI3L1, MAS1, POU3F3, RTBDN, ARL9, WNT9B, LSMEM1, CRYBB2, KLK12, LRRIQ4, NTSR1, CAMK2N1, NLRP10,
ISLR, TULP1, DNMT3L, RD3, AP2M1, SURF4, PXDC1, DQX1, DDX11, ADGRE3, LMOD2, SLC22A6, SPINK6, OC90, IRX5, NDP, MAB21L3, OR52N5, ATP6V1B1, PKHD1L1, KLHL33, KLK13, VWA7, GRK5, SMIM7,
PM20D1, POU4F1, FRY, RBM20, GSTT4, TMEM119, ST14, FOXA2, FLI1, DUSP9, PLCD3, PRMT1, BTNL2, CFAP65, POU5F2, MT1G, BCL2L15, HECW2, NEUROD2, NR2F2, ITK, IQCF1, NOTO, CCR7, PHYHIPL,
CCDC195, PPP1R27, GOLGA8M, STAT5B, KCNAB3, LDLR, GLYATL3, PLEK2, TMEM215, PKD1L1, CKAP5, GPR55, CALHM2, S100G, TRADD, ZNF165, PCDHGA12, ZAR1L, LOC124902436, RNF39, IL6R, SIX3, RSPO1, RHAG, LHFPL7,
PRPF39, NLRP3, PGR, SMIM43, CRH, UBR4, ZNF467, ZC2HC1B, TLR4, SOX30, CCR9, ZFAND3, NXPH3, PALMD, CAMP, GPR180, PRKAR1A, SLC15A5, OR52H1, CDC5L, TPM3, DUSP29, SPMIP9, LOC114841035, C1QTNF9,
TMPRSS4, ERV3-1, EPHB1, SPEM3, RASAL3, GDF7, SYTL3, NPIPB8, CELA1, VSIG10L2, SLC25A45, GYPB, PDZD9, PCSK7, RSPH10B2, PIGA, ERP27, WFDC11, H2AC15, DNAAF19, ZP2, ADRB3, DR1, RTN4RL1, MAGOHB,
FAM131C, MYF5, ARSD
